Organism: Homo sapiens
Source: Harmonizome dataset CM4AI KOLF21J CRISPRi Gene Perturbation Atlas
Set type: gene perturbation
Association: gene-gene perturbation associations by differential expression of gene A following perturbation of gene B
Measurement: gene expression by RNA-seq

Increased expression (268):
CXCL16, FRMD7, SYCP1, ACR, TMPRSS11F, SLC6A19, SLC6A4, SLC26A9, SLC26A4, HEATR9, CD1D, CYP2A13, SPINK1, SPDYE6, PLCXD3, RGS9BP, C10orf67, IDO2, CD79A, CUL5, NXPE4, IRF7, CCDC13, PCDHB11, RHOXF2,
ACOT1, OR2A1, ELAVL4, DNASE1L2, UGT1A7, RAX, FAM221B, CXCL2, POSTN, GADL1, GUCY2D, TDRD6, C9orf152, RGPD4, KCNIP3, CRX, CLEC5A, PRSS36, SLC9C2, SPINT3, TAL1, TMTC4, PCDHB8, MITF, CAPNS2,
SOX18, DRICH1, UCP1, PAX9, PLCH2, TLX2, GYPB, KCNMB1, MCOLN2, SIM2, SPMAP2L, SQOR, PHF24, NFIA, PTH1R, OTOS, ST6GALNAC1, TRAPPC3L, AANAT, DUSP3, KRT80, SMLR1, SLC2A7, HTD2, SKIC2,
GK3, THSD8, CPNE8-AS1, CSP2, CIMIP3, GREP1, H3C14, ACP7, CHCT1, DEFB131B, RNF227, TRARG1, GPRASP3, APOBEC3G, APOBEC3H, GRID2, GDF7, PNPLA4, FAM131C, STARD6, PLB1, PGLYRP4, CACNG2, S100B, ARMS2,
INSRR, TBX5, ZAN, WNT9B, LTB, SYT15, ADRB1, IGSF23, PAPOLB, MIOX, MAGIX, UGT2B4, KCND3, HTR3C, HTR3B, ABCA8, GATA1, NDP, MIP, DPPA3, ATP6V0D2, KCNA6, OPRK1, SYNE3, SLC7A9,
CAMK2B, WFDC6, HUS1B, TRIM54, RANBP3L, NBAS, PCDHGA1, PRR23A, ITGBL1, A3GALT2, APOL4, FUT3, CMPK2, STMND1, WDFY3, TMIGD3, NAP1L5, ZMYND15, RORC, ONECUT3, STAB1, ALAS2, IL40, VWA7, TBC1D3L,
ACKR2, PSG3, FLRT3, DCN, CSF1R, HMGB4, ORM2, ABLIM3, GPR149, SERPINB5, KCNA7, GAS2L2, CTSS, SYNGR4, TEKT2, THBD, EMILIN1, CNTD1, KLK7, ASTL, PRPH, SERPINI2, PTPN20, PLCL1, DMRT3,
DMRT1, C22orf31, SLC10A6, CD34, GHRH, ASCL3, KIF19, PRR29, TAS2R13, OR1G1, HBZ, KLHL29, HRG, COL25A1, CHRNA10, IRX4, CARD16, SLC22A9, NMUR1, LHX6, LHX1, CLCF1, BTBD16, LANCL3, TRAF3IP3,
CD302, C10orf90, EIF3CL, LONRF3, OR5V1, OC90, C1GALT1C1L, KYNU, TMEM89, ALLC, TGM4, HTR4, SLX1A, STARD3NL, CTNNA2, DHX32, FRMD1, SMIM47, REEP1, ENTR1, KANSL1, GALNT1, CDH10, KIF5C, CCDC149,
SPG11, AHSA1, LAMP2, PATJ, USP8, FKBP6, EIF4G3, NFKBIB, NFAT5, TAF13, RAPGEF4, MSR1, BTBD8, MTG2, SLC36A4, RIMS1, RAP1B, RELL2, OPA3, NFYB, SYTL3, FAM217B, SEC24C, ZBTB22, ZNHIT1,
ST7L, CTNNAL1, ATN1, FAM169A, CRYZ, ZGRF1, CD74, CALR, THUMPD2, PRR16, VWA8, PPARGC1A, SLC25A42, CEPT1, PARP2, PNPLA7, CENPI, TMEM143

Decreased expression (112):
IL27RA, NAA38, TEF, ORC2, KMT2C, SH2B2, SNPH, PKD2L2, TBC1D9, ARRDC4, ADM2, ABHD11, MUC19, PLCB2, RHOBTB2, RHOV, ALG10B, PTGER3, SERTAD1, PFKFB1, ARHGAP9, RLN1, SETD3, ZNF804A, GHRHR,
GDA, POMC, MUC1, CD160, ADAMTS2, LMO1, OSBPL7, CD5, LOX, SLC22A11, HSBP1L1, SLC25A20, C1QL2, GABRG1, CAPN3, EBF2, INAVA, AVPR1B, GPAT3, OR56A1, ANKRD6, BTNL2, TPGS1, SPOCD1, PCDHGA7,
PKLR, SARM1, ANGPTL7, DCAF13, ART1, C4orf50, CACNA2D4, TTC29, CD8B, BHMT, PYGO1, CSF1, CHGA, RAB19, LRTM1, POLG, SORCS2, ERH, C11orf58, MC1R, PTH2R, JPH1, TXN2, FTCD, DNAAF3,
DDX19B, PMPCA, ZNF580, EYA2, PPP1R1B, B4GAT1-DT, MARF1, WDR72, KCTD13, MRNIP, FAM151B, TXNDC15, ZNF468, DGUOK, HSCB, PAICS, TUFM, STK17B, METTL3, HAPLN3, CDC34, APOE, SYNRG, ODAD2, ACTR1A,
SCLT1, EPHA1, WDR77, PELI3, COL16A1, PNPLA8, MGRN1, MAOA, PDE9A, CLIC4, NDUFB1, PAPPA2

Set: CPSF2
cleavage and polyadenylation specific factor 2, 100kDa.  (NCBI Entrez Gene Database, 53981)
